Organism: Homo sapiens
Source: Harmonizome dataset Tahoe Therapeutics Tahoe 100M Perturbation Atlas
Set type: drug perturbation
Association: gene-drug perturbation associations by differential expression of gene following drug perturbation
Measurement: gene expression by RNA-seq

Increased expression (100):
ADARB2, DOCK5, KIF26B, PARP14, MX2, SDK1, RNF213, IGFBP5, VGF, TRAPPC9, MCTP1, SNTG1, STAT1, STC1, OAS3, ASPH, KCNB2, GPC5, SLC38A2, EXT1, EIF4G3, ZFHX3, SCFD2, GNL3L, KCNJ6,
NRG1, CAMK1D, RPTOR, STXBP5, RIGI, EYA2, DGKD, GSE1, NR3C1, SIPA1L3, DENND4A, PTCHD4, TBC1D22A, RIMS2, SP100, IFI6, PITPNC1, IFI27, COL22A1, ZFAND3, KCNMB3, ST18, DOCK3, PMP22, EGFR,
PLSCR1, PRG2, SMYD3, MACROD2, CUX1, AKAP12, ZSWIM5, TFPI, ANKRD36C, FAM120B, PRRC2C, HSPA8, EIF2AK2, ADAR, GOLGB1, VAV2, TSHZ2, CDK13, BACE2, GOSR2, GNG4, DCBLD2, UGGT2, ZBTB20, MDGA2,
ZC3H12B, PIGL, SMG6, PRKCE, ZDHHC14, LDLRAD4, PLCB1, MCL1, AGO3, IGFBP2, PLXNA2, ERRFI1, ASIC2, PTPRN2, GPATCH2L, GCC2, AGAP1, AP3B2, MYT1L, KDM5C, NAV1, RAP1GAP2, SRSF4, RABGAP1L, RPS2

Decreased expression (100):
- PDE10A (phosphodiesterase 10A)
- TENM1 (teneurin transmembrane protein 1)
- PTMA (prothymosin alpha)
- HSP90AA1 (heat shock protein 90 alpha family class A member 1)
- TOP2A (DNA topoisomerase II alpha)
- CENPF (centromere protein F)
- PEG10 (paternally expressed 10)
- GAPDH (glyceraldehyde-3-phosphate dehydrogenase)
- HNRNPA2B1 (heterogeneous nuclear ribonucleoprotein A2/B1)
- CALCA (calcitonin related polypeptide alpha)
- PCSK1 (proprotein convertase subtilisin/kexin type 1)
- ENO1 (enolase 1)
- ZNF292 (zinc finger protein 292)
- CPE (carboxypeptidase E)
- HSP90B1 (heat shock protein 90 beta family member 1)
- HSPD1 (heat shock protein family D (Hsp60) member 1)
- G2E3 (G2/M-phase specific E3 ubiquitin protein ligase)
- SINHCAF (SIN3-HDAC complex associated factor)
- FTL (ferritin light chain)
- MIS18BP1 (MIS18 binding protein 1)
- RAD21 (RAD21 cohesin complex component)
- TENT5A (terminal nucleotidyltransferase 5A)
- CA8 (carbonic anhydrase 8 (inactive))
- GRIK1 (glutamate ionotropic receptor kainate type subunit 1)
- PGK1 (phosphoglycerate kinase 1)
- ERO1A (endoplasmic reticulum oxidoreductase 1 alpha)
- PABPC1 (poly(A) binding protein cytoplasmic 1)
- PKM (pyruvate kinase M1/2)
- MKI67 (marker of proliferation Ki-67)
- MAP1B (microtubule associated protein 1B)
- WDR45B (WD repeat domain 45B)
- NAMPT (nicotinamide phosphoribosyltransferase)
- PLOD2 (procollagen-lysine,2-oxoglutarate 5-dioxygenase 2)
- HSPA5 (heat shock protein family A (Hsp70) member 5)
- PCM1 (pericentriolar material 1)
- PDE4B (phosphodiesterase 4B)
- LOC112694756 (uncharaterized LOC112694756)
- HNRNPU (heterogeneous nuclear ribonucleoprotein U)
- ROBO1 (roundabout guidance receptor 1)
- ARB2A (ARB2 cotranscriptional regulator A)
- REV3L (REV3 like, DNA directed polymerase zeta catalytic subunit)
- CADM1 (cell adhesion molecule 1)
- ARL6IP1 (ARL6 interacting reticulophagy regulator 1)
- CCDC88A (coiled-coil and HOOK domain protein 88A)
- NALF1 (NALCN channel auxiliary factor 1)
- SNAP25 (synaptosome associated protein 25)
- FAM162A (family with sequence similarity 162 member A)
- KCND2 (potassium voltage-gated channel subfamily D member 2)
- NFIA (nuclear factor I A)
- SYT1 (synaptotagmin 1)
- HMGB2 (high mobility group box 2)
- SYT4 (synaptotagmin 4)
- SLC7A2 (solute carrier family 7 member 2)
- NLGN1 (neuroligin 1)
- NIPBL (NIPBL cohesin loading factor)
- NUF2 (NUF2 component of NDC80 kinetochore complex)
- PJA2 (praja ring finger ubiquitin ligase 2)
- RNF19A (ring finger protein 19A, RBR E3 ubiquitin protein ligase)
- TPX2 (TPX2 microtubule nucleation factor)
- ECT2 (epithelial cell transforming 2)
- IRS2 (insulin receptor substrate 2)
- YBX1 (Y-box binding protein 1)
- CKAP5 (cytoskeleton associated protein 5)
- SMC4 (structural maintenance of chromosomes 4)
- PRKDC (protein kinase, DNA-activated, catalytic subunit)
- NIPSNAP2 (nipsnap homolog 2)
- DTNA (dystrobrevin alpha)
- SGO2 (shugoshin 2)
- PGAP1 (post-GPI attachment to proteins inositol deacylase 1)
- LDHA (lactate dehydrogenase A)
- PDIA6 (protein disulfide isomerase family A member 6)
- GAS2L3 (growth arrest specific 2 like 3)
- MATR3 (matrin 3)
- HSP90AB1 (heat shock protein 90 alpha family class B member 1)
- FAT1 (FAT atypical cadherin 1)
- POTEF (POTE ankyrin domain family member F)
- SF3B2 (splicing factor 3b subunit 2)
- CDCA2 (cell division cycle associated 2)
- RTN4 (reticulon 4)
- TCF7L2 (transcription factor 7 like 2)
- NT5C3A (5'-nucleotidase, cytosolic IIIA)
- NRXN1 (neurexin 1)
- PBK (PDZ binding kinase)
- UBR5 (ubiquitin protein ligase E3 component n-recognin 5)
- ATP5F1B (ATP synthase F1 subunit beta)
- BHLHE40 (basic helix-loop-helix family member e40)
- SEPTIN7 (septin 7)
- KNL1 (kinetochore scaffold 1)
- NUSAP1 (nucleolar and spindle associated protein 1)
- NUCKS1 (nuclear casein kinase and cyclin dependent kinase substrate 1)
- YWHAZ (tyrosine 3-monooxygenase/tryptophan 5-monooxygenase activation protein zeta)
- JAM3 (junctional adhesion molecule 3)
- TUBB (tubulin beta class I)
- CDH12 (cadherin 12)
- AFF1 (ALF transcription elongation factor 1)
- S100A9 (S100 calcium binding protein A9)
- RPLP1 (ribosomal protein lateral stalk subunit P1)
- RLF (RLF zinc finger)
- PRC1 (protein regulator of cytokinesis 1)
- SASH1 (SAM and SH3 domain containing 1)

Gene set: Idarubicin (hydrochloride)_SHP-77
Idarubicin (hydrochloride) perturbation in SHP-77 cell line (Tahoe Therapeutics)
